LJP007 HCC515 24H-bosutinib-10
Homo sapiens, Enrichr library LINCS L1000 Chem Pert

Set type: genes differentially expressed after treatment with a drug or compound
Resource: https://clue.io/

Up-regulated or higher (92):
- YKT6 (YKT6 vesicular SNARE protein)
- BZW2 (basic leucine zipper and W2 domains 2)
- TSPAN8 (tetraspanin 8)
- MAPK1IP1L (mitogen-activated protein kinase 1 interacting protein 1 like)
- ATP2B1 (ATPase plasma membrane Ca2+ transporting 1)
- STAR (steroidogenic acute regulatory protein)
- LTF (lactotransferrin)
- CYP51A1 (cytochrome P450 family 51 subfamily A member 1)
- S100A9 (S100 calcium binding protein A9)
- S100A7 (S100 calcium binding protein A7)
- TTC39A (tetratricopeptide repeat domain 39A)
- DUSP3 (dual specificity phosphatase 3)
- STAT1 (signal transducer and activator of transcription 1)
- F13A1 (coagulation factor XIII A chain)
- CPA3 (carboxypeptidase A3)
- RDH11 (retinol dehydrogenase 11)
- MAPT (microtubule associated protein tau)
- ANK3 (ankyrin 3)
- GADD45A (growth arrest and DNA damage inducible alpha)
- FOXO4 (forkhead box O4)
- C2CD5 (C2 calcium dependent domain containing 5)
- DHCR24 (24-dehydrocholesterol reductase)
- MSMO1 (methylsterol monooxygenase 1)
- SCD (stearoyl-CoA desaturase)
- ZNF91 (zinc finger protein 91)
- CLK4 (CDC like kinase 4)
- S100A12 (S100 calcium binding protein A12)
- RHOB (ras homolog family member B)
- HSD17B11 (hydroxysteroid 17-beta dehydrogenase 11)
- PFKFB3 (6-phosphofructo-2-kinase/fructose-2,6-biphosphatase 3)
- NSDHL (NAD(P) dependent 3-beta-hydroxysteroid dehydrogenase NSDHL)
- NDRG1 (N-myc downstream regulated 1)
- CD24 (CD24 molecule)
- NEU1 (neuraminidase 1)
- SLPI (secretory leukocyte peptidase inhibitor)
- S100P (S100 calcium binding protein P)
- CA12 (carbonic anhydrase 12)
- FGG (fibrinogen gamma chain)
- CAPN1 (calpain 1)
- PDZK1IP1 (PDZK1 interacting protein 1)
- PDZK1 (PDZ domain containing 1)
- CHI3L1 (chitinase 3 like 1)
- LOC388796
- NEAT1 (nuclear paraspeckle assembly transcript 1)
- TM7SF2 (transmembrane 7 superfamily member 2)
- IRF9 (interferon regulatory factor 9)
- SC5D (sterol-C5-desaturase)
- SPINK1 (serine peptidase inhibitor Kazal type 1)
- GLUL (glutamate-ammonia ligase)
- ABAT (4-aminobutyrate aminotransferase)
- HSD17B7 (hydroxysteroid 17-beta dehydrogenase 7)
- TIMM22 (translocase of inner mitochondrial membrane 22)
- TCN1 (transcobalamin 1)
- WASHC4 (WASH complex subunit 4)
- CLEC11A (C-type lectin domain containing 11A)
- AQP3 (aquaporin 3 (Gill blood group))
- MEG3 (maternally expressed 3)
- FADS1 (fatty acid desaturase 1)
- PIK3R3 (phosphoinositide-3-kinase regulatory subunit 3)
- DHCR7 (7-dehydrocholesterol reductase)
- MRPL49 (mitochondrial ribosomal protein L49)
- SQLE (squalene epoxidase)
- FXYD2 (FXYD domain containing ion transport regulator 2)
- CCL20 (C-C motif chemokine ligand 20)
- MARCHF6 (membrane associated ring-CH-type finger 6)
- TPP1 (tripeptidyl peptidase 1)
- IDI1 (isopentenyl-diphosphate delta isomerase 1)
- LCN2 (lipocalin 2)
- MTSS1 (MTSS I-BAR domain containing 1)
- SLC1A1 (solute carrier family 1 member 1)
- GATM (glycine amidinotransferase)
- ACLY (ATP citrate lyase)
- KCNJ15 (potassium inwardly rectifying channel subfamily J member 15)
- ETNK1 (ethanolamine kinase 1)
- MSRB1 (methionine sulfoxide reductase B1)
- PHYH (phytanoyl-CoA 2-hydroxylase)
- DDC (dopa decarboxylase)
- GPNMB (glycoprotein nmb)
- KRT15 (keratin 15)
- CEACAM6 (CEA cell adhesion molecule 6)
- CYB5R1 (cytochrome b5 reductase 1)
- RELB (RELB proto-oncogene, NF-kB subunit)
- SOD2 (superoxide dismutase 2)
- C3AR1 (complement C3a receptor 1)
- UCP2 (uncoupling protein 2)
- VAT1 (vesicle amine transport 1)
- XBP1 (X-box binding protein 1)
- SERPINF1 (serpin family F member 1)
- HLA-B (major histocompatibility complex, class I, B)
- ERG28 (ergosterol biosynthesis 28 homolog)
- MTRR (5-methyltetrahydrofolate-homocysteine methyltransferase reductase)
- HMGCS1 (3-hydroxy-3-methylglutaryl-CoA synthase 1)

Down-regulated or lower (70):
ABCG2, ALDH1A2, AMIGO2, AREG, ARL4C, CDC45, CEACAM1, CSGALNACT1, CTNNAL1, DDIT4, DST, DUOX2, DUSP6, EFEMP1, EIF1AY, ENC1, EPHA2, EPHA3, EPHB2, ETV5, FAM169A, FBN1, FOSB, FOSL1, FXYD5,
GNG11, GSAP, IGFBP5, JADE2, KLF4, KRT18, LGALS1, LOX, MACF1, MGP, MT1E, MT1G, MT1H, MT1M, MT1X, MT2A, MTHFD2, MYC, MYOF, NES, NR2F6, NT5E, PCNA, PDGFRA, PHGDH,
PHLDA1, PHLDA2, PLAT, PTGIS, SEMA3C, SFRP1, SLC16A3, SMYD2, SPATS2L, SPRY2, SRPX, TGFBI, TM4SF1, TOP2A, TSPAN4, TYMS, USP1, VCAN, VGLL4, ZBED2
